BRD-A05565054_(2-ethylpiperidin-1-yl)(4-(hydroxydiphenylmethyl)-1H-1,2,3-triazol-1-yl)methanone_MCF7_6.0_h_10.0_um
Homo sapiens, Harmonizome dataset LINCS L1000 CMAP Signatures of Differentially Expressed Genes for Small Molecules

Set type: small molecule perturbation
Association: gene-small molecule associations by differential expression of gene following small molecule perturbation
Measurement: gene expression by L1000 assay

Increased expression (42):
ABCG1, ABLIM1, ADM, ANO1, AQP9, CAV1, CAV2, CD24, CPA3, CREG1, CSRP1, DDIT4, DEPP1, EMP1, FABP7, FAM107A, FGFR4, FHL1, GALNT6, GLUL, GPC3, H1-2, HK2, IL1R2, LPL,
MET, MTSS1, MUC5B, MYC, NIBAN1, PCOLCE2, PEG10, POSTN, RHOB, S100A8, SERPINE1, SLC39A8, SLPI, SYNM, TFAP2A, TPD52, TSC22D3

Decreased expression (26):
- LAMP5 (lysosome associated membrane protein 5)
- WT1 (WT1 transcription factor)
- HOXC6 (homeobox C6)
- TUBB2A (tubulin beta 2A class IIa)
- ANKRD10 (ankyrin repeat domain 10)
- FBXO21 (F-box protein 21)
- SPINK1 (serine peptidase inhibitor Kazal type 1)
- FASTKD5 (FASTK mitochondrial RNA regulator 5)
- 1060P11.3
- IGF1 (insulin like growth factor 1)
- MIR22HG (MIR22 host gene)
- NPY (neuropeptide Y)
- TCFL5 (transcription factor like 5)
- GSTZ1 (glutathione S-transferase zeta 1)
- IRF8 (interferon regulatory factor 8)
- ADI1 (acireductone dioxygenase 1)
- TBC1D9B (TBC1 domain family member 9B)
- PRSS2 (serine protease 2)
- TFPI2 (tissue factor pathway inhibitor 2)
- GULP1 (GULP PTB domain containing engulfment adaptor 1)
- SFN (stratifin)
- PEG3 (paternally expressed 3)
- RHOBTB3 (Rho related BTB domain containing 3)
- ESR1 (estrogen receptor 1)
- ENPP2 (ectonucleotide pyrophosphatase/phosphodiesterase 2)
- NEFH (neurofilament heavy chain)
